Organism: Homo sapiens
Source: Harmonizome dataset Tahoe Therapeutics Tahoe 100M Perturbation Atlas
Set type: drug perturbation
Association: gene-drug perturbation associations by differential expression of gene following drug perturbation
Measurement: gene expression by RNA-seq

Increased expression (100):
NDRG1, GCLC, VEGFA, FAM13A, TNS1, ARF4, DYNC2I1, ERRFI1, ITPKC, DSPP, UGT1A8, GNPDA1, SRRM2, JUP, LPCAT1, AKR1C1, HECTD1, GRAMD1B, VIM, DDIT4, FAM162A, SPIRE1, TNFRSF10B, UGT1A6, MIDEAS,
GBE1, MT2A, CCNL1, FOS, NUCB2, MKRN1, ABHD2, GOLGA2, FTH1, OPTN, FOSL1, CA9, RALGPS2, TRIM31, IGFBP3, SLC35A3, MXI1, SLC6A6, HILPDA, EPS8L1, CDH13, ZNF395, CCNY, NFKBIZ, GRB10,
MUC5AC, PER2, PLAUR, ABCA1, BACE2, ARHGEF38, CPAP, RAB6A, MYRF, TINAGL1, HGD, RPL21, KIF16B, CLIP4, PTGR1, TCP11L2, ANXA1, MIMS1, TOGARAM1, USP6NL, SRC, HERC3, HOXB6, EFNA1, MMADHC,
TSC22D4, CDK11A, PDGFC, RBMS3, TMEM260, RBCK1, WEE1, ABCF1, TJP3, HNRNPA3, ESYT2, P4HA1, RAB5B, ASS1, UGT1A9, MBD6, CGN, NXPH4, MSN, C1orf21, SDCBP2, ANXA3, KCNMA1, MMP12, AKR1C3

Decreased expression (100):
- GAPDH (glyceraldehyde-3-phosphate dehydrogenase)
- TPT1 (tumor protein, translationally-controlled 1)
- HSPA5 (heat shock protein family A (Hsp70) member 5)
- EXT1 (exostosin glycosyltransferase 1)
- HSP90B1 (heat shock protein 90 beta family member 1)
- PTMA (prothymosin alpha)
- UBC (ubiquitin C)
- RPL23 (ribosomal protein L23)
- AHNAK (AHNAK nucleoprotein)
- TMSB10 (thymosin beta 10)
- RPS27A (ribosomal protein S27a)
- SMAD3 (SMAD family member 3)
- PDIA4 (protein disulfide isomerase family A member 4)
- RAD21 (RAD21 cohesin complex component)
- KRT8 (keratin 8)
- ACTG1 (actin gamma 1)
- RPLP1 (ribosomal protein lateral stalk subunit P1)
- PABPC1 (poly(A) binding protein cytoplasmic 1)
- ACTN4 (actinin alpha 4)
- RPS8 (ribosomal protein S8)
- TNFRSF21 (TNF receptor superfamily member 21)
- TJP1 (tight junction protein 1)
- FTL (ferritin light chain)
- SLC12A2 (solute carrier family 12 member 2)
- ZSWIM6 (zinc finger SWIM-type containing 6)
- CTNND1 (catenin delta 1)
- RPS6 (ribosomal protein S6)
- MYH14 (myosin heavy chain 14)
- RPS24 (ribosomal protein S24)
- S100A10 (S100 calcium binding protein A10)
- LAMA4 (laminin subunit alpha 4)
- RPLP2 (ribosomal protein lateral stalk subunit P2)
- RPS19 (ribosomal protein S19)
- RPS11 (ribosomal protein S11)
- RPS5 (ribosomal protein S5)
- CTNNA1 (catenin alpha 1)
- RAB7A (RAB7A, member RAS oncogene family)
- SLC45A4 (solute carrier family 45 member 4)
- SLC7A11 (solute carrier family 7 member 11)
- RPS3 (ribosomal protein S3)
- RPL28 (ribosomal protein L28)
- MYO1E (myosin IE)
- ADARB1 (adenosine deaminase RNA specific B1)
- VMP1 (vacuole membrane protein 1)
- RPS16 (ribosomal protein S16)
- CANX (calnexin)
- PDIA3 (protein disulfide isomerase family A member 3)
- PTK2 (protein tyrosine kinase 2)
- JUN (Jun proto-oncogene, AP-1 transcription factor subunit)
- AGAP1 (ArfGAP with GTPase domain, ankyrin repeat and PH domain 1)
- PITPNC1 (phosphatidylinositol transfer protein cytoplasmic 1)
- ENO1 (enolase 1)
- ABTB2 (ankyrin repeat and BTB domain containing 2)
- TRAPPC9 (trafficking protein particle complex subunit 9)
- RPS21 (ribosomal protein S21)
- NFAT5 (nuclear factor of activated T cells 5)
- RPLP0 (ribosomal protein lateral stalk subunit P0)
- RPS25 (ribosomal protein S25)
- EEF2 (eukaryotic translation elongation factor 2)
- IMMP2L (inner mitochondrial membrane peptidase subunit 2)
- RPL34 (ribosomal protein L34)
- SLC7A1 (solute carrier family 7 member 1)
- RPS13 (ribosomal protein S13)
- ANKRD11 (ankyrin repeat domain 11)
- CD55 (CD55 molecule (Cromer blood group))
- ANKRD12 (ankyrin repeat domain 12)
- DNAJC3 (DnaJ heat shock protein family (Hsp40) member C3)
- PAN3 (poly(A) specific ribonuclease subunit PAN3)
- BAIAP2L1 (BAR/IMD domain containing adaptor protein 2 like 1)
- NSMCE2 (NSE2 SUMO ligase component of SMC5/6 complex)
- RPS23 (ribosomal protein S23)
- ST3GAL1 (ST3 beta-galactoside alpha-2,3-sialyltransferase 1)
- S100A6 (S100 calcium binding protein A6)
- RPL12 (ribosomal protein L12)
- VCL (vinculin)
- ARL6IP1 (ARL6 interacting reticulophagy regulator 1)
- RPL8 (ribosomal protein L8)
- NPM1 (nucleophosmin 1)
- RAB1A (RAB1A, member RAS oncogene family)
- PCBP2 (poly(rC) binding protein 2)
- RPL11 (ribosomal protein L11)
- FNDC3B (fibronectin type III domain containing 3B)
- EIF3H (eukaryotic translation initiation factor 3 subunit H)
- TRIB1 (tribbles pseudokinase 1)
- OGA (O-GlcNAcase)
- LMO7 (LIM domain 7)
- ASPH (aspartate beta-hydroxylase)
- RPL31 (ribosomal protein L31)
- HSP90AB1 (heat shock protein 90 alpha family class B member 1)
- GMDS (GDP-mannose 4,6-dehydratase)
- YWHAB (tyrosine 3-monooxygenase/tryptophan 5-monooxygenase activation protein beta)
- TBL1XR1 (TBL1X/Y related 1)
- TOP1 (DNA topoisomerase I)
- LOC102724023 (glutamine amidotransferase class 1 domain containing 3B)
- ATAD2 (ATPase family AAA domain containing 2)
- EPS8 (EGFR pathway substrate 8, signaling adaptor)
- CYP3A5 (cytochrome P450 family 3 subfamily A member 5)
- NTN4 (netrin 4)
- RPL35A (ribosomal protein L35a)
- AKAP13 (A-kinase anchoring protein 13)

Gene list: Berbamine (dihydrochloride)_HT-29
Berbamine (dihydrochloride) perturbation in HT-29 cell line (Tahoe Therapeutics)
